Organism: Mus musculus
Source: Enrichr library RNAseq Automatic GEO Signatures Mouse
Set type: genes differentially expressed between conditions of a GEO RNA-seq study

Up-regulated or higher (250):
2510009E07Rik Abca1 AC152063.15 Acsm3 Adam10 Adamdec1 Adamts12 Adamts1 Adarb1 Adgre1 Adgre5 Adgrf5 Adgrg2 Ahr Akap13 Amotl1 Apbb1ip Apobr Apoe Arap2 Arhgap24 Arhgef10l Armcx2 Armcx3 Aspn
Atg7 Atp1a3 Bcor Bgn Btk Btnl4 C1qtnf6 Cald1 Ccl12 Ccl7 Cd180 Cd200 Cd300ld Cd48 Cdhr5 Cftr Chst11 Ckap4 Cldn2 Col14a1 Col15a1 Col3a1 Col5a2 Col6a2 Csgalnact1
Ctsb Ctse Cxcl12 Cxcl14 Cxcr4 Dab2 Dapk1 Dapp1 Dchs1 Dennd1c Dhx58 Dlgap1 Dmbt1 Dock2 Dpp4 Dpysl3 Dsel Dst Dync1h1 Ednrb Egfr Ehf Eif2ak2 Emcn Emilin1
Fam3c Fat4 Fbn1 Fermt2 Fibin Fn1 Foxs1 Fryl Fscn1 Fuca1 Fut2 Fxyd5 Gab1 Gch1 Gcnt3 Gde1 Gja1 Gkn1 Gli2 GM20425 Gm8113 Gng10 Gng11 Golgb1 Gpa33
Gpihbp1 Gpx7 Gpx8 Gss Gsta4 Gucy1b1 H2-T23 Hck Helz2 Heyl Hook2 Hspg2 Icosl Ifi203-ps Ifi206 Ifi30 Ifi44 Igfbp7 Inhbb Ints6l Irf7 Irf9 Isyna1 Kcne3 Kcnj8
Kcnk6 Krt14 Krt8 Lipa Lox Loxl1 Lpar1 Lrp12 Lypd8 Mal Mamld1 Mcpt1 Mcpt4 Meox2 Mgp Mmp14 Mmp2 Mndal Ms4a14 Ms4a4d Ms4a6b Muc1 Mvb12b Mx1 Myo10
Myo1f Myo5c Myo6 Naga Naip1 Naip5 Nes Nfam1 Oas1a Oas1g Oas2 Oas3 Onecut2 Osbp2 P2ry13 Palmd Papss2 Paqr5 Parp11 Parp8 Pcdh18 Pcdh19 Pcdh7 Pdgfrb Pdpn
Pecam1 Phf11d Pik3cg Plce1 Plekhn1 Plod2 Plxdc2 Pmepa1 Pon3 Postn Ppic Ppp1r13b Prelp Prkcd Pros1 Ptpn18 Ptprh Pxdn Rabgap1l Ralgds Rcn1 Rcn3 Rftn1 Rhoj Rnasel
Rnf144a Rnf213 Robo4 Scn1b Sdc2 Serpina3n Serpinf1 Serping1 Serpinh1 Shank3 Sipa1l2 Skil Slc44a4 Slc8a1 Slc9a9 Slfn10 Smoc2 Sord Sox18 Sp100 Sparcl1 Spats2l Sprr2a2 Sri Srpx2
Stard8 Stat2 Sulf2 Sult1d1 Thbs2 Thy1 Tmem236 Tnc Tnfrsf13b Tpm2 Trim25 Trim30d Trim34a Trp53i11 Trpm4 Tyrobp Uba7 Usp18 Vash1 Vav1 Vsir Vstm4 Vtcn1 Wfdc17 Zfp810

Down-regulated or lower (250):
Tubg1, Hnrnpc, Hmgb2, Akr1c12, Anp32a, Hsp90aa1, Psmb3, Cdc20, Pdap1, Rpsa-ps10, Slc29a1, Pop1, Ect2, Kirrel1, Tmem86a, Got2, Zfp57, Wbp11, Eftud2, Rps19, Usp46, Eno1, Psme3, Cip2a, Pim3,
Lbr, Spart, Eif4e, Ppp1r8, Fxr1, Nudcd2, Hsp90ab1, Mybbp1a, Anp32b, Snrpe, Ncaph2, Ran, Gstp1, Alg10, Lsm4, Foxm1, Racgap1, Pabpc4, Fth1, Rfc5, Calcrl, Gm12696, Exosc2, Htra2, Bzw2,
Banf1, Kansl2, Kif18b, Cpne2, Rdx, Hmgn1, Ruvbl2, Rpl7, Calu, Cct5, Pop5, D8Ertd738e, Cdca7, Cbx1, Trip13, Raver1, Hells, Cct2, Ank, Ddx39a, Dkc1, Cdk4, Noc2l, Pfdn1, Taf5l,
Serbp1, Naf1, Rcc2, Rps25, Fkbp5, Jag2, Rpl29, Prodh, Ahcy, Srm, Syde1, Rbpj, Brix1, Nol7, Cdt1, Ccnb1, Gm13237, Prmt1, Pcsk9, Sf3a1, Ncapd3, Ets2, Snrpg, Fkbp3, Pbk,
Cct7, Cks1b, Adarb2, Dut, Ahcyl, Nutf2-ps1, Hbs1l, Bri3bp, Celf2, Casp3, Ube2s, Slc30a4, Ruvbl1, Cct8, Prelid1, Ccna2, Ppid, Ppia, Anapc1, Atic, Nap1l1, Ipo5, Trim27, Spats2, Shcbp1,
Usp1, Lsm3, Rpl6, Aldh3a1, Mta1, Tipin, Knstrn, Nup107, Tmem97, Cdc42se2, Eif5a, Rrp1b, Shmt1, Prkg2, Tspan4, Eif3i, Tcof1, G430049J08Rik, Suz12, Pafah1b2, Rpl15, Smc4, Atp5f1b, Slc25a12, Rfc4,
Memo1, Nolc1, Cnot3, Papola, Mrpl42, Snrpf, Cad, Hspe1, Zc3h14, Kpnb1, Fkbp11, Anapc5, Tcp1, Nol10, Rrm1, Ppm1f, Ssrp1, Nme1, Cd59b, Rnps1, Eef1d, Ldha, Myl12a, Gm13230, Prps1,
Phc2, Prmt5, Gemin6, Trmt112, Cdca8, Nsd2, Rbpms, Rhobtb3, Hspd1, Plekhf1, Oat, Atp5f1a, Phf5a, Rps28, Tcea1, Cmah, Atp5mc3, Snrpb2, Bub1, Lgals1, Tecpr1, Hdac7, Isg20l2, Carm1, Gnas,
Cdkn2a, Rps2, Krtcap2, Tnpo3, Mthfd1, Npm1, Pabpc1, Rpl7a, Pcbp2, Gtf3a, Npm3, Hnrnpa1, Ybx3, Gar1, Nudt21, Cinp, Usp39, Hdgf, Snrpa, Rpl11, Impdh2, Cpsf3, Pitrm1, Oxct1, Prep,
Snrpb, Rpl24, Gspt1, Plk4, Utp4, Ilf3, Siva1, Tdg, Wdr77, Rpsa, Csn3, Nopchap1, Wdr5, Tnks2, Plat, Golm2, Uba2, Tmem171, Rpp21, Mad2l1, Pold2, Fbf1, Rwdd1, Fkbp4, Nop56

Gene set: Responses Autophagy Proficient Tnfα GSE158707 3
Study: GSE158707
